# CPC006 SW620 6H-cay10618-10.0

Organism: Homo sapiens
Source: Enrichr library LINCS L1000 Chem Pert
Set type: genes differentially expressed after treatment with a drug or compound
Resource: https://clue.io/

Up-regulated or higher (133):
ZNF93, TNFAIP8, ASMT, NPEPL1, ITGA7, SASH3, AQP1, HEMK1, CHRDL1, F7, FGA, DDB1, FAXDC2, TCERG1, RAD50, CCDC106, AK2, AAK1, CMPK1, ARHGEF3, HNF1A, LMO4, CARMIL1, ARHGAP33, ICOS,
NALF1, EPS8L1, BAP1, HLTF, SOX11, ZNF148, BCLAF1, UBQLN2, CHD8, ARPC2, BAHCC1, ESR1, LONP2, AP2S1, DUSP5, ALG8, SH3BP5, CA14, C11orf71, CACNG4, CCND2, ASRGL1, ISYNA1, CHMP1B, SMC1A,
FGF5, UBE2C, UTP14A, COPZ2, CPNE6, MNAT1, CCDC59, PRCP, PTK2B, CDH3, DSG2, APEH, DNASE1L1, HLF, TCF12, LAP3, HEBP1, CDC40, SLC5A6, HOMER2, ITGB3, ZNRF4, ARID5B, CREB3L1, CD44,
CNMD, CACNG5, PTPRO, GPR22, CAPN10, DLGAP4, DGCR11, BBS4, DNAI2, CCL25, CCL18, INTS3, EDA, ADH5, PCDH7, ZRSR2, CEP72, COL4A3, ASAP3, AP1M2, CDC42EP4, ATP2B1, FAIM, CAPZA2, BLVRB,
ZWINT, CCR9, JPT2, HNF4G, ATXN2L, CLN5, CLN8, VAPB, ARHGAP35, GZMA, ASIC2, CPNE3, REEP4, C1QB, TAF1A, NAXD, ADRA2A, ANKRA2, ATP2C1, FAM149B1, EXT1, GPR137, POP4, XBP1, HIC2,
C1QA, EN1, HSD17B11, XYLB, CRIM1, ATP11A, IL22RA1, STUM

Down-regulated or lower (67):
ACAA1, ADAMTS2, ALOX5, ALPK1, ANK2, ARHGAP12, ASB1, ATRN, BLOC1S1, BUB1, CCL22, CCND3, CD320, CDK7, CLOCK, COPB2, CPNE6, CPOX, CTSD, DCAF16, DKC1, DNAJB1, DYNLL1, EED, EGFR,
EIF1, EML3, FKBP1A, FN1, FUBP1, GLT8D1, GNA11, GNRHR, GOLT1B, GSK3A, GTF2E1, HBS1L, HESX1, HMBS, HOXD10, HROB, IGF1R, IL12A, IL13RA1, IPO7, ITGA10, ITPK1, KCNK15, KIF5B, KRT4,
MBNL2, MELK, NTRK2, NUP188, PATJ, PFKL, POU3F2, PPP1R7, PRUNE1, PSMD10, PTPRC, RPN1, RUVBL1, STAT5B, TCTN3, TIMM17B, TRAM2
